# BRD-K21165668_-666_HT29_6.0_h_10.0_um

Organism: Homo sapiens
Source: Harmonizome dataset LINCS L1000 CMAP Signatures of Differentially Expressed Genes for Small Molecules
Set type: small molecule perturbation
Association: gene-small molecule associations by differential expression of gene following small molecule perturbation
Measurement: gene expression by L1000 assay

Increased expression (20):
- CKB (creatine kinase B)
- HMGCS1 (3-hydroxy-3-methylglutaryl-CoA synthase 1)
- SQLE (squalene epoxidase)
- CYP51A1 (cytochrome P450 family 51 subfamily A member 1)
- 1060P11.3
- CORO1A (coronin 1A)
- LSS (lanosterol synthase)
- HERPUD1 (homocysteine inducible ER protein with ubiquitin like domain 1)
- DHCR7 (7-dehydrocholesterol reductase)
- FADS1 (fatty acid desaturase 1)
- HMGCR (3-hydroxy-3-methylglutaryl-CoA reductase)
- FRY (FRY microtubule binding protein)
- DDIT4 (DNA damage inducible transcript 4)
- INSIG1 (insulin induced gene 1)
- TMEM47 (transmembrane protein 47)
- PLN (phospholamban)
- GPNMB (glycoprotein nmb)
- IDI1 (isopentenyl-diphosphate delta isomerase 1)
- FDPS (farnesyl diphosphate synthase)
- ZDHHC11 (zDHHC palmitoyltransferase 11)

Decreased expression (7):
CAVIN1, CCN1, MACROH2A1, NNMT, SPOCK1, SRGN, TMCO1
